Gene list: Lumateperone (tosylate)_A-172
Species: Homo sapiens
Database: Harmonizome dataset Tahoe Therapeutics Tahoe 100M Perturbation Atlas
Description: Lumateperone (tosylate) perturbation in A-172 cell line (Tahoe Therapeutics)
Set type: drug perturbation
Association: gene-drug perturbation associations by differential expression of gene following drug perturbation
Measurement: gene expression by RNA-seq

Increased expression (100):
DCBLD2 GAPDH FNDC3B TRIO CD44 PLAT PRELID2 WWTR1 ERRFI1 EFNA5 POTEF STC1 SEPTIN9 PTPN14 LOX PPFIBP1 ASPH PLOD2 FTH1 RUNX1 MB21D2 ITGA2 LHFPL2 DOCK5 UBC
MYH9 MDM2 GLIS3 HDAC9 DNMBP SPTAN1 MPRIP SPTBN1 SMAD3 HIVEP3 FLNB RHOBTB3 LOC112694756 SMYD3 SLC22A23 AKAP12 PSD3 VEGFC LHFPL6 DST ANKRD11 CTNNA1 BACE2 INTS6 DCAF6
MACF1 PODXL PITPNC1 TFPI NFE2L1 NEK7 CACNA2D3 MT1X VMP1 MYOF MGAT5 C1D CDH13 ADAM9 PDLIM5 EZR GLS2 TRPC1 SFTPA2 DGKG DDX60L SQSTM1 HSP90AB1 MBNL2 ABTB3
NOTCH2 XKR6 FAT1 SVIL YWHAG MT2A ANO6 MCL1 KATNAL1 TXNRD1 SLC4A7 TPM3 VCL STAT3 BNIP3L PBX3 NHS ASAP1 PRKCE LNPEP ADD1 ADAM19 ATXN1 NIBAN2 HSP90AA1

Decreased expression (100):
- VIM (vimentin)
- IGFBP3 (insulin like growth factor binding protein 3)
- SPARC (secreted protein acidic and cysteine rich)
- ADAMTS6 (ADAM metallopeptidase with thrombospondin type 1 motif 6)
- ABI3BP (ABI family member 3 binding protein)
- FN1 (fibronectin 1)
- HSPA5 (heat shock protein family A (Hsp70) member 5)
- HSP90B1 (heat shock protein 90 beta family member 1)
- SUCNR1 (succinate receptor 1)
- TPM4 (tropomyosin 4)
- COL8A1 (collagen type VIII alpha 1 chain)
- DIRAS3 (DIRAS family GTPase 3)
- KCNQ5 (potassium voltage-gated channel subfamily Q member 5)
- MEIS2 (Meis homeobox 2)
- MAP1B (microtubule associated protein 1B)
- CANX (calnexin)
- ABCA1 (ATP binding cassette subfamily A member 1)
- LMNA (lamin A/C)
- AHNAK (AHNAK nucleoprotein)
- COL1A2 (collagen type I alpha 2 chain)
- COL5A1 (collagen type V alpha 1 chain)
- PTMA (prothymosin alpha)
- MX2 (MX dynamin like GTPase 2)
- CSTB (cystatin B)
- LOXL2 (lysyl oxidase like 2)
- CD109 (CD109 molecule)
- SAMD9 (sterile alpha motif domain containing 9)
- ZFP36L1 (ZFP36 like 1 zinc finger CCCH-type)
- S100A6 (S100 calcium binding protein A6)
- HLA-B (major histocompatibility complex, class I, B)
- ZMYND8 (zinc finger MYND-type containing 8)
- GOLGA4 (golgin A4)
- SERPINE2 (serpin family E member 2)
- SLC38A1 (solute carrier family 38 member 1)
- TNS3 (tensin 3)
- MSI2 (musashi RNA binding protein 2)
- PDIA3 (protein disulfide isomerase family A member 3)
- HLA-C (major histocompatibility complex, class I, C)
- RABGEF1 (RAB guanine nucleotide exchange factor 1)
- CALR (calreticulin)
- TPM1 (tropomyosin 1)
- PRSS23 (serine protease 23)
- IL7R (interleukin 7 receptor)
- COL1A1 (collagen type I alpha 1 chain)
- PLAUR (plasminogen activator, urokinase receptor)
- CCND1 (cyclin D1)
- TAX1BP1 (Tax1 binding protein 1)
- CAVIN1 (caveolae associated protein 1)
- SERPINE1 (serpin family E member 1)
- CDC42EP3 (CDC42 effector protein 3)
- ITGA5 (integrin subunit alpha 5)
- ARID4B (AT-rich interaction domain 4B)
- SOD2 (superoxide dismutase 2)
- SLFN5 (schlafen family member 5)
- GARS1 (glycyl-tRNA synthetase 1)
- OASL (2'-5'-oligoadenylate synthetase like)
- TMSB4X (thymosin beta 4 X-linked)
- FSTL1 (follistatin like 1)
- DDIT4 (DNA damage inducible transcript 4)
- COL5A2 (collagen type V alpha 2 chain)
- TAGLN2 (transgelin 2)
- SH3BP5 (SH3 domain binding protein 5)
- MYL12A (myosin light chain 12A)
- DKK3 (dickkopf Wnt signaling pathway inhibitor 3)
- FGF13 (fibroblast growth factor 13)
- KRT81 (keratin 81)
- LRRFIP1 (LRR binding FLII interacting protein 1)
- S100A11 (S100 calcium binding protein A11)
- ULK1 (unc-51 like autophagy activating kinase 1)
- RNF168 (ring finger protein 168)
- FLT1 (fms related receptor tyrosine kinase 1)
- P4HA1 (prolyl 4-hydroxylase subunit alpha 1)
- TUBB4B (tubulin beta 4B class IVb)
- SORBS2 (sorbin and SH3 domain containing 2)
- UBXN4 (UBX domain protein 4)
- PGK1 (phosphoglycerate kinase 1)
- TUBB6 (tubulin beta 6 class V)
- DKK1 (dickkopf Wnt signaling pathway inhibitor 1)
- GFPT1 (glutamine--fructose-6-phosphate transaminase 1)
- SAR1A (secretion associated Ras related GTPase 1A)
- TPT1 (tumor protein, translationally-controlled 1)
- FBN1 (fibrillin 1)
- ARL6IP1 (ARL6 interacting reticulophagy regulator 1)
- ANKRD10 (ankyrin repeat domain 10)
- TTC3 (tetratricopeptide repeat domain 3)
- ACTG1 (actin gamma 1)
- RPS6KC1 (ribosomal protein S6 kinase C1)
- IGFBP6 (insulin like growth factor binding protein 6)
- P4HA2 (prolyl 4-hydroxylase subunit alpha 2)
- CALM2 (calmodulin 2)
- SYT1 (synaptotagmin 1)
- LOC102724023 (glutamine amidotransferase class 1 domain containing 3B)
- TUBB (tubulin beta class I)
- SPIRE1 (spire type actin nucleation factor 1)
- PRKAG2 (protein kinase AMP-activated non-catalytic subunit gamma 2)
- DLG1 (discs large MAGUK scaffold protein 1)
- LRRC17 (leucine rich repeat containing 17)
- BHLHE40 (basic helix-loop-helix family member e40)
- GADD45A (growth arrest and DNA damage inducible alpha)
- ACTR2 (actin related protein 2)
